CRCGN016_MCF10A.WT.HP_24H:J24
Homo sapiens, Harmonizome dataset Carcinogenome Chemical Perturbation Carcinogenicity Signatures

pyrazinamide 11.11 um perturbation at 24 h in MCF10A.WT.HP (Carcinogenome)

Set type: small molecule perturbation
Association: gene-small molecule perturbation associations by differential expression of gene following small molecule perturbation
Measurement: gene expression by L1000 assay

Increased expression (25):
SPAG4, AKT1, COMP, SLC1A4, INPP4B, WIF1, CRELD2, PDIA5, BACE2, CADM1, CDKN1B, ALG12, EPHB2, PPP2R5E, SATB1, CDK20, RTL10, MAN1B1, CLBA1, ATP13A2, HBB, ACAA1, NOSIP, NAT10, INS

Decreased expression (36):
HACD3, NVL, ACOT9, NLRP4, STXBP2, STUB1, HMG20B, COG2, PCNA, LUC7L, DEGS1, SPG11, PIK3C2B, FBXO28, PPP2R3C, WDR6, TTC13, CNIH4, TIPIN, TOE1, NELFE, GPX4, RAB9A, RAP2C, CDC42SE1,
VPS52, TRIB3, CRYZL1, VAMP3, FAM50A, XPO7, WDR26, RHOC, INTS12, CD58, DPP8
